Organism: Homo sapiens
Source: Harmonizome dataset NIBR DRUG-seq U2OS MoA Box Gene Expression Profiles
Set type: drug perturbation
Association: gene-drug perturbation associations by differential expression of gene following drug perturbation
Measurement: gene expression by RNA-seq

Increased expression (67):
- EIF4EBP1 (eukaryotic translation initiation factor 4E binding protein 1)
- PHGDH (phosphoglycerate dehydrogenase)
- DDIT4 (DNA damage inducible transcript 4)
- SLC1A5 (solute carrier family 1 member 5)
- ATF4 (activating transcription factor 4)
- NUPR1 (nuclear protein 1, transcriptional regulator)
- ASS1 (argininosuccinate synthase 1)
- PCK2 (phosphoenolpyruvate carboxykinase 2, mitochondrial)
- PYCR1 (pyrroline-5-carboxylate reductase 1)
- FTL (ferritin light chain)
- TRIB3 (tribbles pseudokinase 3)
- NOP53 (NOP53 ribosome biogenesis factor)
- UPP1 (uridine phosphorylase 1)
- CHAC1 (ChaC glutathione specific gamma-glutamylcyclotransferase 1)
- UBL4A (ubiquitin like 4A)
- SQSTM1 (sequestosome 1)
- CEBPB (CCAAT enhancer binding protein beta)
- SLC3A2 (solute carrier family 3 member 2)
- SLC48A1 (solute carrier family 48 member 1)
- PSPH (phosphoserine phosphatase)
- SFTPA2 (surfactant protein A2)
- SHMT2 (serine hydroxymethyltransferase 2)
- FKBP9 (FKBP prolyl isomerase 9)
- RPL32 (ribosomal protein L32)
- GPT2 (glutamic--pyruvic transaminase 2)
- CDC42EP1 (CDC42 effector protein 1)
- CCND2 (cyclin D2)
- FGF21 (fibroblast growth factor 21)
- SURF1 (SURF1 cytochrome c oxidase assembly factor)
- SUN3 (Sad1 and UNC84 domain containing 3)
- MDK (midkine)
- PIGT (phosphatidylinositol glycan anchor biosynthesis class T)
- TRIM16 (tripartite motif containing 16)
- MRC2 (mannose receptor C-type 2)
- SLC1A4 (solute carrier family 1 member 4)
- LARP6 (La ribonucleoprotein 6, translational regulator)
- GRN (granulin precursor)
- SLC7A11 (solute carrier family 7 member 11)
- ERP29 (endoplasmic reticulum protein 29)
- INHBE (inhibin subunit beta E)
- CTSD (cathepsin D)
- KCNG1 (potassium voltage-gated channel modifier subfamily G member 1)
- LRP10 (LDL receptor related protein 10)
- GPR108 (G protein-coupled receptor 108)
- EEF1D (eukaryotic translation elongation factor 1 delta)
- HAX1 (HCLS1 associated protein X-1)
- ABHD14B (abhydrolase domain containing 14B)
- LGALS3BP (galectin 3 binding protein)
- TXNRD1 (thioredoxin reductase 1)
- NT5DC2 (5'-nucleotidase domain containing 2)
- BEX2 (brain expressed X-linked 2)
- RPS2 (ribosomal protein S2)
- RACK1 (receptor for activated C kinase 1)
- MTHFD2 (methylenetetrahydrofolate dehydrogenase (NADP+ dependent) 2, methenyltetrahydrofolate cyclohydrolase)
- NSMF (NMDA receptor synaptonuclear signaling and neuronal migration factor)
- SLC7A5 (solute carrier family 7 member 5)
- BLVRB (biliverdin reductase B)
- C1D (C1D nuclear receptor corepressor)
- TMEM255B (transmembrane protein 255B)
- TSSC4 (tumor suppressing subtransferable candidate 4)
- FTH1 (ferritin heavy chain 1)
- SCD (stearoyl-CoA desaturase)
- CST3 (cystatin C)
- STC2 (stanniocalcin 2)
- KRT34 (keratin 34)
- HDAC5 (histone deacetylase 5)
- SEC61A1 (SEC61 translocon subunit alpha 1)

Decreased expression (26):
SDF2L1 JPT1 CALM2 CPA4 ANXA2 PLEKHG3 BMP4 CAMK2N1 TUBA1C SEC61B PTRHD1 WARS2 RRM2 MTERF1 YWHAQ KRTAP2-3 LDHA CNN3 UBL5 S100A10 TUBA1B DEF8 TUBB4B TUBB2A ADH5
RHOA

Gene set: AF-60-GR11_10uM
Dose=10uM, 4-(4-Benzylphenylamino)-6-(2-morpholinoethylamino)-1,7-naphthyridine-3-carbonitrile, Tpl-2/Cot (MAP3K8) Kinase Inhibitors targeting MAP3K8 (Novartis, 11496376)
Link: https://pubchem.ncbi.nlm.nih.gov/compound/11496376
